# Nafamostat (mesylate)_CFPAC-1

Organism: Homo sapiens
Source: Harmonizome dataset Tahoe Therapeutics Tahoe 100M Perturbation Atlas
Set type: drug perturbation
Association: gene-drug perturbation associations by differential expression of gene following drug perturbation
Measurement: gene expression by RNA-seq

Nafamostat (mesylate) perturbation in CFPAC-1 cell line (Tahoe Therapeutics)

Increased expression (100):
- EIF1 (eukaryotic translation initiation factor 1)
- PTMA (prothymosin alpha)
- RBM39 (RNA binding motif protein 39)
- SPTBN1 (spectrin beta, non-erythrocytic 1)
- RPL4 (ribosomal protein L4)
- HSP90AB1 (heat shock protein 90 alpha family class B member 1)
- NAMPT (nicotinamide phosphoribosyltransferase)
- PRRC2C (proline rich coiled-coil 2C)
- HLA-A (major histocompatibility complex, class I, A)
- ERO1A (endoplasmic reticulum oxidoreductase 1 alpha)
- HSP90B1 (heat shock protein 90 beta family member 1)
- OGA (O-GlcNAcase)
- PPP1R15A (protein phosphatase 1 regulatory subunit 15A)
- TSC22D2 (TSC22 domain family member 2)
- EZR (ezrin)
- NPM1 (nucleophosmin 1)
- SPAG9 (sperm associated antigen 9)
- RPS2 (ribosomal protein S2)
- HIF1A (hypoxia inducible factor 1 subunit alpha)
- WSB1 (WD repeat and SOCS box containing 1)
- TOP1 (DNA topoisomerase I)
- RBPJ (recombination signal binding protein for immunoglobulin kappa J region)
- ERRFI1 (ERBB receptor feedback inhibitor 1)
- CALM2 (calmodulin 2)
- RTN4 (reticulon 4)
- HNRNPU (heterogeneous nuclear ribonucleoprotein U)
- HNRNPDL (heterogeneous nuclear ribonucleoprotein D like)
- HNRNPC (heterogeneous nuclear ribonucleoprotein C)
- ATP1B1 (ATPase Na+/K+ transporting subunit beta 1)
- TFG (trafficking from ER to golgi regulator)
- RSRC2 (arginine and serine rich coiled-coil 2)
- NUP58 (nucleoporin 58)
- CDC73 (cell division cycle 73)
- MARCHF6 (membrane associated ring-CH-type finger 6)
- BHLHE40 (basic helix-loop-helix family member e40)
- DYRK1A (dual specificity tyrosine phosphorylation regulated kinase 1A)
- KDM3A (lysine demethylase 3A)
- NOP58 (NOP58 ribonucleoprotein)
- ARL6IP1 (ARL6 interacting reticulophagy regulator 1)
- DSPP (dentin sialophosphoprotein)
- GARS1 (glycyl-tRNA synthetase 1)
- BTAF1 (B-TFIID TATA-box binding protein associated factor 1)
- RRBP1 (ribosome binding protein 1)
- FAM13A (family with sequence similarity 13 member A)
- YTHDC1 (YTH N6-methyladenosine RNA binding protein C1)
- CTNND1 (catenin delta 1)
- HMGB2 (high mobility group box 2)
- EREG (epiregulin)
- SKP1 (S-phase kinase associated protein 1)
- ABI1 (abl interactor 1)
- H1-0 (H1.0 linker histone)
- PTPN12 (protein tyrosine phosphatase non-receptor type 12)
- GPBP1 (GC-rich promoter binding protein 1)
- AKAP9 (A-kinase anchoring protein 9)
- ANXA1 (annexin A1)
- DHX15 (DEAH-box helicase 15)
- NPEPPS (aminopeptidase puromycin sensitive)
- CD2AP (CD2 associated protein)
- EIF4H (eukaryotic translation initiation factor 4H)
- TMSB4X (thymosin beta 4 X-linked)
- PNN (pinin, desmosome associated protein)
- EIF3A (eukaryotic translation initiation factor 3 subunit A)
- MATR3 (matrin 3)
- JUN (Jun proto-oncogene, AP-1 transcription factor subunit)
- GOLGA4 (golgin A4)
- TJP1 (tight junction protein 1)
- KMT2E (lysine methyltransferase 2E (inactive))
- GPCPD1 (glycerophosphocholine phosphodiesterase 1)
- NAP1L1 (nucleosome assembly protein 1 like 1)
- LAMB3 (laminin subunit beta 3)
- FHIP1A (FHF complex subunit HOOK interacting protein 1A)
- TRA2A (transformer 2 alpha homolog)
- ZFC3H1 (zinc finger C3H1-type containing)
- ZNF292 (zinc finger protein 292)
- USP3 (ubiquitin specific peptidase 3)
- CCNL1 (cyclin L1)
- BICC1 (BicC family RNA binding protein 1)
- DDIT4 (DNA damage inducible transcript 4)
- RBM25 (RNA binding motif protein 25)
- RPS18 (ribosomal protein S18)
- TPR (translocated promoter region, nuclear basket protein)
- SET (SET nuclear proto-oncogene)
- TAF1D (TATA-box binding protein associated factor, RNA polymerase I subunit D)
- CD74 (CD74 molecule)
- CLINT1 (clathrin interactor 1)
- EGLN1 (egl-9 family hypoxia inducible factor 1)
- ASXL1 (ASXL transcriptional regulator 1)
- CHD1 (chromodomain helicase DNA binding protein 1)
- LUC7L3 (LUC7 like 3 pre-mRNA splicing factor)
- YME1L1 (YME1 like 1 ATPase)
- WAC (WW domain containing adaptor with coiled-coil)
- LMO7 (LIM domain 7)
- KDM5B (lysine demethylase 5B)
- STC2 (stanniocalcin 2)
- NFE2L1 (NFE2 like bZIP transcription factor 1)
- LOX (lysyl oxidase)
- QKI (QKI, KH domain containing RNA binding)
- YWHAG (tyrosine 3-monooxygenase/tryptophan 5-monooxygenase activation protein gamma)
- NEK7 (NIMA related kinase 7)
- PPME1 (protein phosphatase methylesterase 1)

Decreased expression (100):
- GAPDH (glyceraldehyde-3-phosphate dehydrogenase)
- MT2A (metallothionein 2A)
- NDRG1 (N-myc downstream regulated 1)
- POTEF (POTE ankyrin domain family member F)
- IGFBP3 (insulin like growth factor binding protein 3)
- HMGA1 (high mobility group AT-hook 1)
- PKM (pyruvate kinase M1/2)
- FNDC3B (fibronectin type III domain containing 3B)
- KRT19 (keratin 19)
- IFI27 (interferon alpha inducible protein 27)
- TMSB10 (thymosin beta 10)
- SAMD4A (sterile alpha motif domain containing 4A)
- PDIA3 (protein disulfide isomerase family A member 3)
- F3 (coagulation factor III, tissue factor)
- MAML2 (mastermind like transcriptional coactivator 2)
- CDCP1 (CUB domain containing protein 1)
- AHNAK (AHNAK nucleoprotein)
- LAMC2 (laminin subunit gamma 2)
- MMP7 (matrix metallopeptidase 7)
- FTL (ferritin light chain)
- RPL19 (ribosomal protein L19)
- ITGA2 (integrin subunit alpha 2)
- UBC (ubiquitin C)
- ARHGAP26 (Rho GTPase activating protein 26)
- APLP2 (amyloid beta precursor like protein 2)
- ACTG1 (actin gamma 1)
- LAMA4 (laminin subunit alpha 4)
- FUT8 (fucosyltransferase 8)
- APOL1 (apolipoprotein L1)
- RPS23 (ribosomal protein S23)
- RPS29 (ribosomal protein S29)
- DTNA (dystrobrevin alpha)
- SERPINA1 (serpin family A member 1)
- MT1X (metallothionein 1X)
- S100A10 (S100 calcium binding protein A10)
- TANC2 (tetratricopeptide repeat, ankyrin repeat and coiled-coil containing 2)
- SMAD3 (SMAD family member 3)
- B2M (beta-2-microglobulin)
- ZSWIM6 (zinc finger SWIM-type containing 6)
- S100A6 (S100 calcium binding protein A6)
- MRPS6 (mitochondrial ribosomal protein S6)
- DSG2 (desmoglein 2)
- LDHA (lactate dehydrogenase A)
- CMIP (c-Maf inducing protein)
- PLAU (plasminogen activator, urokinase)
- P4HB (prolyl 4-hydroxylase subunit beta)
- P4HA1 (prolyl 4-hydroxylase subunit alpha 1)
- ANXA2 (annexin A2)
- CD47 (CD47 molecule)
- PPARD (peroxisome proliferator activated receptor delta)
- TGM2 (transglutaminase 2)
- HLA-B (major histocompatibility complex, class I, B)
- TXNIP (thioredoxin interacting protein)
- TPM4 (tropomyosin 4)
- RPS19 (ribosomal protein S19)
- KANSL1 (KAT8 regulatory NSL complex subunit 1)
- LOC112694756 (uncharaterized LOC112694756)
- RPS21 (ribosomal protein S21)
- RPLP1 (ribosomal protein lateral stalk subunit P1)
- TM4SF1 (transmembrane 4 L six family member 1)
- NUMB (NUMB endocytic adaptor protein)
- AGAP1 (ArfGAP with GTPase domain, ankyrin repeat and PH domain 1)
- RPL23 (ribosomal protein L23)
- RPS25 (ribosomal protein S25)
- TMBIM6 (transmembrane BAX inhibitor motif containing 6)
- CD55 (CD55 molecule (Cromer blood group))
- PHLDA1 (pleckstrin homology like domain family A member 1)
- ATXN1 (ataxin 1)
- VIM (vimentin)
- MCL1 (MCL1 apoptosis regulator, BCL2 family member)
- PFKP (phosphofructokinase, platelet)
- GPRC5A (G protein-coupled receptor class C group 5 member A)
- PRKCA (protein kinase C alpha)
- PARD3 (par-3 family cell polarity regulator)
- HMGA2 (high mobility group AT-hook 2)
- PPDPF (pancreatic progenitor cell differentiation and proliferation factor)
- LCN2 (lipocalin 2)
- ASPH (aspartate beta-hydroxylase)
- HDAC9 (histone deacetylase 9)
- CDK6 (cyclin dependent kinase 6)
- FOSL1 (FOS like 1, AP-1 transcription factor subunit)
- ISG15 (ISG15 ubiquitin like modifier)
- BCAT1 (branched chain amino acid transaminase 1)
- PGK1 (phosphoglycerate kinase 1)
- RPS24 (ribosomal protein S24)
- RBCK1 (RANBP2-type and C3HC4-type zinc finger containing 1)
- DCBLD2 (discoidin, CUB and LCCL domain containing 2)
- ITGA6 (integrin subunit alpha 6)
- PICALM (phosphatidylinositol binding clathrin assembly protein)
- VDAC1 (voltage dependent anion channel 1)
- CSTB (cystatin B)
- VEGFA (vascular endothelial growth factor A)
- RPL11 (ribosomal protein L11)
- TAGLN2 (transgelin 2)
- SLC12A2 (solute carrier family 12 member 2)
- RPL28 (ribosomal protein L28)
- ACTN4 (actinin alpha 4)
- ANXA4 (annexin A4)
- SIPA1L3 (signal induced proliferation associated 1 like 3)
- SFTPA2 (surfactant protein A2)
